Organism: Homo sapiens
Source: CM4AI KOLF21J CRISPRi Gene Perturbation Atlas, Harmonizome

Up-regulated genes (274):
KLK1 SLAMF6 CFP OR51I2 AWAT1 GJB5 KY CD74 ASAP3 GPAT2 TUBA3D MALT1 CYP26C1 ITGAX MYH6 PTPN7 GNPDA1 MIP SUGP1 GASK1B DNAAF8 CCR9 STX11 FAM216B PDIA2
CYP3A43 MXRA5 GPR62 SFXN3 CEACAM21 CRYBA1 DUSP29 FBXO32 P4HA3 SLC39A5 SMIM11 C1orf105 RCVRN LHFPL6 RERGL VEZT FOXI3 PLA2G2F ERFL ATF1 CDT1 TMC8 LOC124905976 COL6A5 SYT15
CYP4Z1 CLEC14A TMEM31 PELI1 TRIM73 SLC37A2 CSF2RB CAPN9 CSNK2A3 CEMP1 ADAM2 POTEF SLC46A3 GLOD5 TEX22 PIP4K2C BRINP3 HTR3B SLC6A17 C2CD4B TM4SF1 OLAH NR1H4 POLR2H KANK1
RAB44 GCM1 CALML6 GZMK SPAAR C11orf42 RAET1E NR5A1 SMPX CYP24A1 UNC93A ALX4 ERLN PGR LRRC4C SLC22A9 SHE FBXL22 PNPLA5 GGTA1 STARD10 TNMD CD86 FAM178B PLAUR
DBH TRPC7 TWIST1 TTN TNFRSF11A CFAP184 LMX1B DMRTB1 LRRIQ4 OXER1 AQP7 C1orf141 CD79A CH25H GUCA1C KCNE2 SMTN PDZD9 GFRA3 PF4V1 GREM1 GOLGA8J ANGPTL4 DRC4 C11orf16
EXOC3L1 ACP5 MOV10L1 KRR1 CHRNA6 SYNGR4 LRRC15 TEX46 BCL2A1 SNAI3 DLK2 IMPG1 KCNH3 ABCA13 SLCO2B1 PSMA8 EPHA4 GPR31 DDX51 HMGB4 SIGLEC9 MANSC4 SLC2A2 MMP19 AVPR1B
TEP1 ABHD15 PTH1R CWF19L2 CTAGE9 VMO1 FLACC1 PRR27 CCDC170 PTGDS CTC1 PRPSAP1 TENT5B CA9 TLX2 AFDN MYO1G PLAAT4 NPAP1 AIMP2 LRRC31 VSTM1 GPR55 GP1BB LIMS3
LGMN CFAP61 VSNL1 PCDHA3 PLPP4 MYPN PPBP CTSS FBRSL1 DCST1 NR6A1 FAM43B LY6G5B FOLR1 TMEM260 TUBB1 LRAT COMP SLC22A7 ADRA2B EFHB PFKFB1 TMPRSS15 MAPK15 SDS
SNUPN CYP2E1 IL19 OAS1 DRC8 NPIPA3 COL20A1 ZAP70 GMDS SMAD2 TBX15 PRR15L GML SEPTIN12 CR2 MEGF10 PVRIG SSTR5 REN PLVAP UBAC2 KRTAP9-9 COL19A1 GAPDHS GYPB
CYP3A4 ADAMTSL2 SH3TC2 FAIM2 SMCO1 CD300LG PDF CEACAM1 OR10G3 OTULIN C19orf85 PPM1A TBC1D3B ILDR2 OR2A1 LGALS4 CPE GGT5 MCHR2 HTRA4 ITGAL WNT10B HMX3 TGM5 GJB6
TPPP3 SERPINB11 OPTN PCDHGA2 GPR37L1 SCNN1G LTB4R2 OR5A2 NAPSA NANOS3 DAO CPLX3 NMBR TCN1 GBP5 SERPINC1 HCK RPL3L PSMB1 MYL7 CD151 KNG1 NIPAL4 TTLL13

Silenced gene: ZNF706
